Organism: Homo sapiens
Source: Harmonizome dataset CM4AI KOLF21J CRISPRi Gene Perturbation Atlas
Set type: gene perturbation
Association: gene-gene perturbation associations by differential expression of gene A following perturbation of gene B
Measurement: gene expression by RNA-seq

Increased expression (200):
ZNF208, CCL5, PAX5, RSPO1, ADH1C, SFXN3, MFAP4, NUGGC, GPR21, TM4SF20, SOX18, CELF6, EGFL8, CABP4, NANOS3, ZFP57, TSGA13, PKP1, SOX14, RFPL3, NOTUM, GUCY2D, TPPP, SPAG6, FAM9B,
WAS, ELL2, RBP4, ZC2HC1B, CD34, CRYAA, AIPL1, TDRD9, LRRC10B, ZNF324, RLN3, MUC22, PRDM16, MYO16, RPEL1, AMPD1, OR52H1, FAM90A11, CLXN, CCN5, DEFB108B, LTB4R2, ALX4, OTOR, SPRR2G,
CEACAM8, CASTOR1, GARIN6, SPMIP10, REELD1, TEX54, MUCL3, ARMH2, CFAP299, H2BW2, TEX13C, CYLC2, ASB4, REP15, TUBA3C, ARL5C, PTPRH, PTPRC, PTPRQ, ANGPT1, ZACN, SLC6A1, NXPE2, MRPL4, ABCA9,
ABCA8, WNT9B, CCR3, NPFF, SPDYC, LYLDT1, DNASE2B, USP26, SRD5A2, CPA2, FAM177B, TDRD10, ADAM8, WFDC6, KLF1, TNR, CLEC4D, CEBPE, ZNF541, GP2, KCNA6, RBMXL2, RPA4, ERMN, PLA2G4E,
CGB7, DRD5, P2RY13, CCNA1, LAMB3, MEIS1, OR8J1, GPR142, POU4F3, LRRC24, LHX5, PGR, DAPL1, PRR35, HK3, KDM2A, FAM135B, KRT15, CCL15, CEACAM16, TBC1D28, FADS6, RP1, TUBAL3, CHRM4,
NXF3, PADI1, SLC5A5, RNF224, XCR1, TRPM2, MAGEA12, NUTM2B, TEX36, NRGN, BPTF, ISLR2, MYOZ2, SYTL4, MAGEC3, GFRA1, ITLN2, ADAM11, FAHD1, LEAP2, PHF11, HLF, PTDSS2, HMGB2, MRPL55,
FREM1, WIPI2, PKP2, OAZ1, ANKDD1A, OTUD5, MYL12A, PSMA7, C16orf96, CNNM2, SFRP4, NMBR, EVPL, TNS1-AS1, MORN5, CFAP46, TIPIN, ESCO1, ZNF285, TMEM141, GGA1, ETNK1, MOCOS, TMEM219, TRAPPC13,
NR4A3, SOX30, ZHX1, PAMR1, INSC, ATP5MG, STARD4, MVP, NUDT5, COMTD1, RSBN1L, SNX10, BCL2, CFAP418, DMAC2, AKR1B1, HPRT1, PRRC2A, SMARCE1, LOC102723564, CILP2, ZNF30, EMC7, ZNF687, EEF1A1

Decreased expression (112):
- OR2AJ1 (olfactory receptor family 2 subfamily AJ member 1)
- ALK (ALK receptor tyrosine kinase)
- CD5 (CD5 molecule)
- PADI4 (peptidyl arginine deiminase 4)
- GLRA1 (glycine receptor alpha 1)
- C1orf87 (chromosome 1 open reading frame 87)
- EDAR (ectodysplasin A receptor)
- ADAMTSL4-AS2 (ADAMTSL4 antisense RNA 2)
- IER5L (immediate early response 5 like)
- GBA3 (glucosylceramidase beta 3 (gene/pseudogene))
- CEBPD (CCAAT enhancer binding protein delta)
- METTL16 (methyltransferase 16, RNA N6-adenosine)
- CHRND (cholinergic receptor nicotinic delta subunit)
- CD68 (CD68 molecule)
- PLK4 (polo like kinase 4)
- SHCBP1L (SHC binding and spindle associated 1 like)
- ADAT3 (adenosine deaminase tRNA specific 3)
- FSD2 (fibronectin type III and SPRY domain containing 2)
- TNFSF13 (TNF superfamily member 13)
- CACNA1I (calcium voltage-gated channel subunit alpha1 I)
- ETV7 (ETS variant transcription factor 7)
- SPTB (spectrin beta, erythrocytic)
- TMEM132E (transmembrane protein 132E)
- HSPB6 (heat shock protein family B (small) member 6)
- CLDN23 (claudin 23)
- IQCN (IQ motif containing N)
- P2RX3 (purinergic receptor P2X 3)
- GPRC6A (G protein-coupled receptor class C group 6 member A)
- GPR150 (G protein-coupled receptor 150)
- FYB2 (FYN binding protein 2)
- SFRP5 (secreted frizzled related protein 5)
- INCA1 (inhibitor of CDK, cyclin A1 interacting protein 1)
- NTN5 (netrin 5)
- CHRNA6 (cholinergic receptor nicotinic alpha 6 subunit)
- FOS (Fos proto-oncogene, AP-1 transcription factor subunit)
- TMEM255A (transmembrane protein 255A)
- EDN1 (endothelin 1)
- LTF (lactotransferrin)
- SYT15 (synaptotagmin 15)
- XKR5 (XK related 5)
- CYP2A6 (cytochrome P450 family 2 subfamily A member 6)
- LOC124904542 (uncharacterized LOC124904542)
- NIBAN3 (niban apoptosis regulator 3)
- MPIG6B (megakaryocyte and platelet inhibitory receptor G6b)
- CXCL13 (C-X-C motif chemokine ligand 13)
- PLD6 (phospholipase D family member 6)
- RBAK (RB associated KRAB zinc finger)
- SLC38A4 (solute carrier family 38 member 4)
- HYKK (hydroxylysine kinase)
- CCDC62 (coiled-coil domain containing 62)
- ZFYVE27 (zinc finger FYVE-type containing 27)
- PGBD2 (piggyBac transposable element derived 2)
- STK32C (serine/threonine kinase 32C)
- PRMT7 (protein arginine methyltransferase 7)
- KITLG (KIT ligand)
- RBBP7 (RB binding protein 7, chromatin remodeling factor)
- CUTA (cutA divalent cation tolerance homolog)
- PDGFD (platelet derived growth factor D)
- MRPL28 (mitochondrial ribosomal protein L28)
- TMEM245 (transmembrane protein 245)
- DNAJC28 (DnaJ heat shock protein family (Hsp40) member C28)
- ZNF582 (zinc finger protein 582)
- TMEM167B (transmembrane protein 167B)
- MATCAP2 (microtubule associated tyrosine carboxypeptidase 2)
- TADA2A (transcriptional adaptor 2A)
- RBBP6 (RB binding protein 6, ubiquitin ligase)
- BARX1 (BARX homeobox 1)
- BTBD6 (BTB domain containing 6)
- CRHR2 (corticotropin releasing hormone receptor 2)
- CNGB3 (cyclic nucleotide gated channel subunit beta 3)
- LCOR (ligand dependent nuclear receptor corepressor)
- BNIPL (BCL2 interacting protein like)
- STT3B (STT3 oligosaccharyltransferase complex catalytic subunit B)
- DCAF6 (DDB1 and CUL4 associated factor 6)
- FGFR3 (fibroblast growth factor receptor 3)
- SLC3A1 (solute carrier family 3 member 1)
- FHL2 (four and a half LIM domains 2)
- SAP25 (Sin3A associated protein 25)
- ARMH1 (armadillo like helical domain containing 1)
- DIPK1B (divergent protein kinase domain 1B)
- ATG16L2 (autophagy related 16 like 2)
- UPB1 (beta-ureidopropionase 1)
- XKRX (XK related X-linked)
- TLR5 (toll like receptor 5)
- NUDT18 (nudix hydrolase 18)
- MROH8 (maestro heat like repeat family member 8)
- ETAA1 (ETAA1 activator of ATR kinase)
- PPP1R3B (protein phosphatase 1 regulatory subunit 3B)
- PBX3 (PBX homeobox 3)
- SRPRA (SRP receptor subunit alpha)
- CMC4 (C-X9-C motif containing 4)
- LSM14B (LSM family member 14B)
- RNF25 (ring finger protein 25)
- FBLIM1 (filamin binding LIM protein 1)
- C6orf47 (chromosome 6 open reading frame 47)
- DNAJC30 (DnaJ heat shock protein family (Hsp40) member C30)
- KIAA0825 (KIAA0825)
- LNPEP (leucyl and cystinyl aminopeptidase)
- DLD (dihydrolipoamide dehydrogenase)
- TPRG1L (tumor protein p63 regulated 1 like)
- ZNF93 (zinc finger protein 93)
- TRIOBP (TRIO and F-actin binding protein)
- GK (glycerol kinase)
- FAM149B1 (family with sequence similarity 149 member B1)
- ATP2A2 (ATPase sarcoplasmic/endoplasmic reticulum Ca2+ transporting 2)
- TBC1D30 (TBC1 domain family member 30)
- TGFB1I1 (transforming growth factor beta 1 induced transcript 1)
- KHNYN (KH and NYN domain containing)
- GAS7 (growth arrest specific 7)
- PSME3 (proteasome activator subunit 3)
- ARHGAP26 (Rho GTPase activating protein 26)
- TEK (TEK receptor tyrosine kinase)

Gene set: PSENEN
presenilin enhancer gamma secretase subunit. Presenilins, which are components of the gamma-secretase protein complex, are required for intramembranous processing of some type I transmembrane proteins, such as the Notch proteins and the beta-amyloid precursor protein. Signaling by Notch receptors mediates a wide range of developmental cell fates. Processing of the beta-amyloid precursor protein generates neurotoxic amyloid beta peptides, the major component of senile plaques associated with Alzheimer's disease. This gene encodes a protein that is required for Notch pathway signaling, and for the activity and accumulation of gamma-secretase. Mutations resulting in haploinsufficiency for this gene cause familial acne inversa-2 (ACNINV2). Alternative splicing results in multiple transcript variants. [provided by RefSeq, Jul 2013] (NCBI Entrez Gene Database, 55851)
